# IL6

Organism: Homo sapiens
Source: Harmonizome dataset LINCS L1000 CMAP CRISPR Knockout Consensus Signatures
Set type: gene perturbation
Association: gene-gene associations by differential expression of gene A following perturbation of gene B
Measurement: gene expression by L1000 assay

interleukin 6. This gene encodes a cytokine that functions in inflammation and the maturation of B cells. In addition, the encoded protein has been shown to be an endogenous pyrogen capable of inducing fever in people with autoimmune diseases or infections. The protein is primarily produced at sites of acute and chronic inflammation, where it is secreted into the serum and induces a transcriptional inflammatory response through interleukin 6 receptor, alpha. The functioning of this gene is implicated in a wide variety of inflammation-associated disease states, including suspectibility to diabetes mellitus and systemic juvenile rheumatoid arthritis. [provided by RefSeq, Jun 2011] (NCBI Entrez Gene Database, 3569)

Increased expression (250):
MARCKS, DIPK1A, SCGB1D2, S100P, HNMT, MFAP5, TCN1, ACTA2, OLFM1, FABP4, POSTN, MXRA5, HS2ST1, SCGB2A2, WASHC4, SNAP25, GALNT6, KRT23, MAPK13, KRT19, GAS1, LOXL1, SPARC, SELENOP, WDFY3,
FABP7, BEX1, LAMP5, ANXA3, MPZL2, OLFML3, MEN1, RAB25, SPARCL1, KRT7, ASPN, PER3, CPB1, PIP, BHLHE41, THBS2, CALML5, SCGB2A1, ALCAM, CTSZ, CCL4, ABHD6, SEPTIN10, COL3A1, PCNA,
TAGLN, SPINK1, NFATC3, CHGB, SCNN1A, NREP, ESRP1, CLDN10, GATM, TACSTD2, CEL, ZNF423, EGLN3, RAB23, CPE, BGN, TYRP1, IRS1, ACKR3, VPS28, SERPINF1, COL11A1, CCP110, MANSC1, CDH11,
DPYSL3, UBE2N, ASCL1, GNAQ, HSD17B2, CAMK2N1, DHRS2, THY1, NEBL, TNFAIP6, COL10A1, NCK1, CAND1, TLCD3A, CRISP3, TRMT5, ANOS1, CLEC11A, KCTD12, PLLP, PDE4B, SYNJ2, CBR3, CLC, AURKB,
DOK5, IRAK3, KCNE4, SLC39A6, QPCT, MCF2L, TSEN2, VSNL1, LMCD1, VWF, IFT81, PEG3, HLA-DQB2, KCNJ2, SLC2A10, HOOK2, MARCKSL1, PPP2R3A, RAPSN, GGCT, SNX7, ARMCX2, PTGIS, TOR1A, GCA,
ALOX5, C2CD5, FEZ1, RPS5, PTK6, EPYC, B3GNT2, RGS5, A2M, SHTN1, INHBB, MEIS1, HS3ST1, FGFR1, KCTD14, TMEM176B, TYMS, TARDBP, INAVA, SALL2, F13A1, SET, SLC31A2, TBC1D8B, SRC,
PPP3CA, GYG2, LDB2, ARMCX6, TMCC1, NTRK2, CRIP1, NUSAP1, LIMA1, COL8A1, MMP2, NEIL3, CXCL14, TIMP3, CYB5R2, ADAMTS5, COL5A2, MYH11, HNRNPA3, HAL, COL5A1, TNS3, SLC24A3, PDLIM5, PNMA2,
SLC17A6, ADO, UBE2E1, TAF9B, TMEM45A, ZMIZ1, MLLT10, DCLK1, CFD, F2R, KCNS3, FAR2, NECTIN3, PRKACB, COL6A3, UNG, CD99, KCNJ15, GALNT12, CDS1, RAPGEF5, IL20RA, SPAG16, XYLT1, XIC,
ARID4A, KLF10, SEPTIN7, SH3YL1, MAP3K7, SIK2, CCNF, ZW10, RMI1, TNFAIP2, CTSV, VANGL1, CX3CR1, HMGN1, RXYLT1, ARHGDIB, DVL3, COL15A1, PCSK1, PPP1R13B, NAP1L3, TFCP2, MFAP2, SEPTIN8, DMAC2L,
PBX3, PLXNC1, CCL13, QDPR, ANGPTL2, FOXM1, RPS6KA2, GUCY2C, STK39, RAD51AP1, FAT4, PCLAF, PKP2, MCM2, FEM1B, CARTPT, PWWP3A, FARP1, CHST1, LEFTY1, RAB28, SUMO3, GNA14, DEFA4, CLASP2

Decreased expression (250):
CHP1, TFPI2, MT1X, CXCL13, BLTP2, PTGS2, IFI6, CDKN1A, KLF9, ATF3, IL7R, MT1G, PTP4A1, GMPR, FIS1, UCHL1, SMURF2, FKBP11, GDF15, FAM30A, DNAJC2, NPTX2, H1-2, SPINK2, TSC22D1,
EIF5A, MXRA7, MT1F, BST2, AKAP12, SNCA, SAT1, SUPV3L1, REG1A, NPR3, GPRC5A, IKBKE, DUSP5, KDM5A, PROM1, RBPMS, ADAMTS1, MT1E, CTH, DNAJA3, CD38, ASNS, EMP3, MT1H, DRAP1,
BAG3, TPD52L1, ABCB1, TRIP6, PHLDA2, SIRT3, NEU1, TENT5C, CD52, ATP6V1D, STOM, TGFBI, ISG20, MT1HL1, TMPRSS2, TBXA2R, IGFBP6, HIRA, TNFRSF10B, IL13RA2, CYP1B1, DEF8, UPP1, P2RX5, HMOX1,
CD55, ABCC4, NKX3-1, EZR, TNFRSF12A, CSGALNACT1, FOXD1, MFSD12, KLF2, FUCA1, F12, TBL1X, CYP3A5, WTAP, TFB2M, H2BC12, CXCL2, ACP3, IL6ST, CLU, GUCY1A1, MICAL2, IDS, CTSB, ZNHIT1,
S100A10, DHX40, ARPC1B, BUD31, STK17A, HNRNPL, GPX1, PCK1, REG3A, COG7, CRHBP, HSPA4L, CCL5, TARBP1, BTN3A1, CA2, XPO7, SERPINE2, LSP1, DNAJC7, UBB, WASL, CARMIL1, DDIT3, GOLIM4,
COQ8A, AKAP9, LDOC1, CCR2, CXCL8, UROD, SEM1, GSPT1, MIR22HG, TMEM248, SERPINB6, BTN3A2, HBD, RAB29, UGT2B15, GLRX, BTN3A3, RAB13, LTBP2, SLC39A14, BUD23, SLC5A6, ODC1, MPC1, AREG,
RASGRP2, FAM222B, SGCB, MBL2, TBC1D31, ELL2, SLC6A15, TES, APOBEC3G, HSPA1A, CAST, SERPINB1, SLC30A1, CDH2, EOLA1, POLG2, ALB, HERC6, PITPNC1, LGALS13, SRGN, PCDH9, SCGB1A1, LCN2, ERAL1,
PPBP, PSMB8, EOLA2, RETREG1, BPGM, COCH, MXI1, TFPI, PLEKHB2, NUTF2, ABCC1, CYP2C8, SLC4A1, PRAME, UQCR11, RHCG, MARCHF6, NOC3L, PLA2G2A, LTBP4, TGDS, FAM117A, MT2A, SPSB1, ITGB3,
CD74, IRF4, UBFD1, NOTCH2, PRKAR2B, AHNAK, ERO1B, FCMR, CLPX, NETO2, PPIB, JMJD6, NOTCH2NLA, TOMM22, HERC5, SLC22A1, CREM, EGR1, SIX2, SLC16A4, RIT1, GADD45G, DDIT4, ZNF593, HSPB1,
GANAB, NFAT5, TSC22D3, ARHGEF2, ARG2, PRR5, GADD45A, MX1, GARS1, PIGR, ERGIC3, TM4SF1, IFT20, BRD4, ITCH, OGA, CTSS, LRP4, UTP3, NUP85, ELOA, TRAF4, SGK1, ALX1, CNOT4

Link: https://ncbi.nlm.nih.gov/gene/3569
